CRCGN015_MCF10A.WT.HP_24H:E19
Homo sapiens, Harmonizome dataset Carcinogenome Chemical Perturbation Carcinogenicity Signatures

n,n??=-diacetylbenzidine 102.27 um perturbation at 24 h in MCF10A.WT.HP (Carcinogenome)

Set type: small molecule perturbation
Association: gene-small molecule perturbation associations by differential expression of gene following small molecule perturbation
Measurement: gene expression by L1000 assay

Increased expression (11):
- ADGRE5 (adhesion G protein-coupled receptor E5)
- BUB1B (BUB1 mitotic checkpoint serine/threonine kinase B)
- POLR1D (RNA polymerase I and III subunit D)
- ID2 (inhibitor of DNA binding 2)
- CNRIP1 (cannabinoid receptor interacting protein 1)
- AGR2 (anterior gradient 2, protein disulphide isomerase family member)
- CDK19 (cyclin dependent kinase 19)
- DCUN1D4 (defective in cullin neddylation 1 domain containing 4)
- FGFR4 (fibroblast growth factor receptor 4)
- TXNL4B (thioredoxin like 4B)
- MAD2L1BP (MAD2L1 binding protein)

Decreased expression (8):
BAG3, SLC35F2, BASP1, IPO13, RRAGA, MTERF3, VPS28, GRM4
